# K562 TG101209 10NM 24H

Organism: Homo sapiens
Source: Enrichr library Sciplex Drug Perturbation Signatures 2025
Set type: genes differentially expressed after treatment with a drug or compound
Resource: https://jaspar.elixir.no/

Up-regulated or higher (497):
MSH2, AAK1, SNRPA, STRN, MTERF1, ARID1A, RBMX, RPL35A, CFLAR, SFT2D2, HERC1, RPL37, FBRS, KIF5B, RBBP6, PDCD11, PHIP, RANBP2, USP15, MAP3K7, CUL3, RBM10, TMEM108, MAN2A1, PRKCSH,
CRTC3, PLAGL1, MTHFD2L, ACSM3, RSF1, CD53, CEP350, ANKRD13A, DNAJA3, ATF6, RAB6A, ARHGAP24, NUCKS1, CDK12, QKI, LUC7L, CALR, TIMP1, ELOVL5, PHKB, HSD17B11, SET, SERF2, TSPAN5, SERPINA2,
CD46, LOC112694756, RPLP0, CPSF6, NDUFV2, CARM1, TPM3, TUT4, PRPF40A, ZER1, RPL13A, LMAN1, ESD, RPS11, EHMT1, NCOA1, HNRNPA3, EPS15, LMNB2, BRD4, CMTR1, MKI67, LRPPRC, KDM5B, PRP4K,
NCKAP1, RPLP1, SORCS1, ADNP, NCAPG2, RAB2A, TXNIP, DIAPH1, SAE1, CCAR1, TRIM44, PSME1, RAB5A, DRAM2, GAPDH, LARS2, PSMB1, PTPN4, CFAP299, PFKL, CLCN3, SREBF1, CAPZB, ATXN3, GPHRA,
PRKAR2B, PHF21A, ORAI2, NAA15, NFE2L1, STAT5B, PARD3B, MSMO1, UBR5, ASCC3, DIDO1, JMJD1C, RPL18, GPR75-ASB3, IP6K1, OLA1, ATL3, PTGES2, PDE11A, CCNI, POLR3C, RPL38, UBB, RHOBTB3, MCM3AP,
PTBP3, CIZ1, GLS2, AKAP12, SCAP, PFKFB4, PDE7A, UNC13D, RPL12, TMSB4X, KDM6A, IQGAP1, MYO9B, SLC35B4, RPS14, DGCR2, ACTR3, SENP1, STXBP5, TMEM116, CLIC1, MTREX, EXOC5, MLEC, DRC8,
SLMAP, CCDC88A, ZNF367, TRIM24, DYNC1LI2, ZNF562, GOLGB1, CMIP, EXOSC10, R3HDM2, TYMS, SLC38A6, RFWD3, UFL1, MYO9A, RAD18, TOP1, SLC2A3, CDC42SE2, TOP6BL, SMIM44, KTN1, IPO7, EIF4B, BAZ1A,
MAN1A1, ANTXR2, STIM1, DAPK1, PRR14L, INTS4, SRBD1, SFPQ, VPS53, CASK, TMSB10, UBA3, ANKS1A, TLN1, MYCBP2, COX6A1, TRAM1, CD44, KRT8, PITX1, DNAJC16, ARG2, ALG8, PABPC1, NCALD,
MARK3, HDGFL3, DNAJB14, CTSB, NEDD4, STK40, RICTOR, YARS1, ZNF804B, CCS, PCBD2, PTBP2, SNX27, HMGA1, COX8A, BDP1, PBRM1, MRPL40, P4HB, ZFYVE16, DHCR7, NSRP1, XRCC5, CEP192, DCAF7,
UBXN4, UVRAG, SEPTIN7, UIMC1, SSR2, PPP1R9B, BCLAF1, ENO1, SORT1, BLVRB, AFDN, SETD5, MICU1, NLRP1, ETV1, RBBP7, RAPGEF2, OSBPL8, ATXN7L1, CAPN7, PTPN1, GALK2, GNAS, TRAF4, SDCCAG8,
ELF2, ANO10, AUH, ST3GAL2, CELF1, PNISR, COA1, UBAC1, TPST2, TSC22D2, LRIF1, TACC1, MRPS25, DHFR, MTDH, SPC24, RBM4, P4HA1, PRPSAP1, POLR1D, DYRK1A, DYM, TXN2, FBXW4, MFSD11,
CHORDC1, SRRM2, RAB11FIP1, FTH1, VIM, TPX2, ZSWIM6, GNAI2, MYO18B, NCAPD2, PACS1, GAK, RYBP, ARID4B, RPL7A, ARHGAP6, RNF121, ERC1, PTP4A2, RUFY2, MCAM, PCYOX1, CAMKMT, IQGAP2, TGOLN2,
EXPH5, EEF2, RNF138, TBL1XR1, RPS23, GLO1, TAF12, NUCB1, BNIP3L, GTSF1, ACTG1, PKD1, GANAB, VAMP8, SLC38A10, PPP2R5E, DCLRE1C, ASPH, PCM1, ANP32B, SENP5, XPO1, ZNF445, RPS19, TMEM230,
ABI1, MARCHF3, QSER1, PCDH9, PDS5A, PHF7, PLEC, VIRMA, NOL11, SON, HP1BP3, CTPS1, CLOCK, MAX, ERC2, IFITM3, KLHL36, MTG2, PHB1, SAP30BP, EMC1, KPNA6, UBAC2, ICE1, YWHAQ,
ZNF106, DARS1, TENM1, DNAJC7, RPL30, AFTPH, SREK1IP1, RPS27, PICALM, RPL11, ARTN, RNF24, SLC43A3, ACER3, TNRC18, NUP153, WDHD1, MARCHF6, MSI2, GDNF, PIP5K1A, ANAPC1, GSPT1, LAPTM5, NIPBL,
SUMF1, FARSA, SCAF8, SUCO, METTL5, WEE1, ARHGEF2, DDX6, CNST, NDUFS8, USP9X, UBR4, PITHD1, HSP90AB1, NUP88, EIF4G1, FTL, SND1, SNX8, NUDT3, TMED9, ANKS6, GTF2IRD1, APTX, RPL23A,
SNAP29, CATSPERB, MECOM, IMMT, PRR11, ASXL2, RAB10, RPS24, RPSA, WDR44, AKAP10, CCDC91, GTF2B, FBXL20, SF1, RPS27A, CHML, ATG7, SSX1, COP1, INTS13, SNX13, SPATS2L, MCU, CALU,
FBXL13, PCSK6, SRSF11, RPS8, RAD51B, WDPCP, ARFGEF2, SEPTIN6, CD81, TGFB1, PIP5K1B, WBP1L, AGPAT3, DHX32, ACSL3, GNB1, APOE, PIGL, ATP11B, ZNF846, VPS72, RPS6KC1, SLC25A37, HMG20A, SMARCC2,
CHCHD3, ABL2, RPS25, HECTD1, ANO6, CKAP5, PPP6R3, EZH2, TTBK2, DLC1, PKN2, STT3A, SMC1A, FNBP1, UQCRH, ATP2B1, FBXO11, RBM15, TMEM65, LARP1B, TAGLN2, PPP1R2, MDK, ARL15, GALNT5,
LDHA, FARP2, TPT1, TNPO2, SOS2, SPPL2B, RTN4, SLCO2B1, CCT3, NAA25, NONO, PPP2R2A, ENPP3, KAZN, SUMO2, LMBRD1, MACF1, CHD4, LARP4, PKM, DBF4, AK1

Down-regulated or lower (499):
SIK3 TNFAIP8 ETV6 MIA3 VTI1A LCORL PLEKHA5 TMOD3 MEF2C DOCK7 ZBTB20 DHX34 HECTD4 CRKL ILRUN FAF1 ATXN2 GNGT1 EIF2B3 SPATS2 SLC5A3 GOLPH3 EPM2AIP1 MLXIP MACC1
ZNF721 SGMS1 ZFR BCAT1 NVL MAML2 ETFA DYNC1H1 PAFAH1B1 FLNA MAP3K5 PLCB1 GSK3B ARID2 PPM1E UBE3D SLC6A6 RO60 MRPS34 METAP1 IMMP2L DNM1L NALF1 TRIM28 GFOD2
TNPO3 TBC1D14 TOR1AIP2 IGF2BP2 TBCK IFT25 KAT6A BCOR ST8SIA6 AHI1 SLC38A1 NUP98 PDCD10 MAPK8 NCOA3 SSX2IP CARS1 TGFBR3 LIN28B FAF2 EIF3A INTS8 ZFC3H1 SLC20A2 PPARD
FAM222B MAP7 KIAA0232 ASAP1 ABCC4 VMP1 POLR2J3 GNA12 SPPL3 CLASP1 BZW2 SRSF4 PXDN CHST11 TUBB MTMR12 BID PTPRA PRELID2 CSNK1A1 CYB561 COG5 VCPIP1 PTPN12 FCHO2
TMEM181 KPNB1 AFMID TUT7 ORC5 ZBTB38 DNPEP POT1 ZYG11A CSPP1 PFKFB3 NPR2 TOMM70 TBL1X PPM1B CERT1 KHDC4 ATP13A3 PPP2R5C YY1AP1 MYO1D ASH2L ANKRD17 MTMR9 EIF1
ATAD2B VCL ABL1 TAF1 EFR3A ARHGAP17 WWC2 KIF2A ARMC1 AFF1 FUBP1 SPTB COMT MAP4 UAP1 PSMC4 RPL29 BRI3BP CMSS1 RCSD1 EML4 NUDCD3 SLC16A1 EXT1 ADAM10
MTFR1 RCOR1 RNASE3 PSMA1 DCHS2 CYBRD1 CNTNAP2 CDC14A HSPA4L REV3L MAST2 BMP2K RBSN NRF1 NCOR1 ANKRD11 CYTH3 UBE2O NRDC NUP93 MRPL3 KDM2A WWP2 PPP1R12A MLLT10
KIF14 CYTH1 FCHO1 UBR1 ZNF638 MAVS CTR9 TAC4 PLCL1 RHOA DENND4C AGAP1 PRKCB RPN2 LTBP1 HSP90AA1 AATF FAM13A MAP1B YBX1 MAPK1 KCTD11 NPLOC4 LYN NOL8
MRTFA FNDC3B TNFRSF10A GOLGA4 PSMA5 TRIM56 ZNF611 DEAF1 PTGES3 DMD UCK2 PHTF2 AGO2 STAU2 KCTD20 AHDC1 RNASE12 FAM168A PRKCA SRSF10 GFM2 SCARB1 DNAJC9 PRRC2B YEATS2
SATB2 ATAD3A RNF216 LRRC58 CDR2 RNF217 ZBTB44 FZR1 AIG1 TFCP2 PIK3CB KLHDC10 CFAP161 CHD9 GNAQ RASSF3 MITF TESC DDX50 DLG1 GOLGA2 TM9SF4 NCOR2 CENPO FBXO42
DAAM1 NRIP1 NPAT SUGCT ANK1 PLOD1 PPM1F SLC25A2 SRP72 ECM1 DBF4B COLGALT2 RCL1 CDKAL1 FHIT SETD2 RNF115 BBX ECHDC1 IPMK PDCD6IP OSBPL3 OGDH SPC25 FKBP15
SCFD2 RBM6 ABO PRKD2 DENR TRIM25 LMBR1 DOCK11 GSE1 MTCL2 HIRA KSR1 VPS39 ZEB2 CDK8 UTRN ZMYND8 EIF5B TXNRD1 ELL NUP210 ZNF644 KIF21A GTF2E2 PRKAR1B
KAT2B PDSS2 ARHGAP18 RB1CC1 RIPOR3 SLC25A21 FNDC3A NAP1L1 MBNL1 IGSF1 PTPRB KHSRP SLC25A13 PRMT3 SREBF2 ZFYVE28 KRIT1 SP4 CFDP1 FBH1 UBA6 PTK2B SKA2 GAB3 RERE
DNAJC11 DNAAF9 TAF3 ZNF318 ANK3 SFSWAP CREB1 CHAF1A BICD1 ALDH1A2 GPC5 CTBP2 ADGRB3 SNX6 FAM13B TMEM164 ARRB1 GON4L PPFIA1 IGF2BP1 PRKAA1 NDUFS7 BPTF DYNC2I1 SSBP2
PLEKHB2 SUSD1 RORA KIAA1328 CDIN1 MYB SAR1B ESRRB SMAD3 SPRED2 FGF13 TAF15 ARB2A ROCK1 TBCA SMC5 DDX17 LRBA HBG2 SYNJ2 MED13L FANCI MYO3B RRM1 CPED1
ELP6 GART CDC73 QRICH1 UBE2D2 GOLPH3L ARID3A PAXBP1 NDRG1 SNRPB TAF2 SMAP1 ZNF804A UBXN7 IL23R PSMD5 MCM6 PTPRS CMTM4 ATP6V0A1 PIAS1 LCOR AMBRA1 YLPM1 CD55
KIDINS220 DDX46 ACBD6 RUSC2 CNOT10 SNTB2 ZHX3 ATP6V0A2 RSRC1 RERG GLG1 PDS5B BAZ2B TMEM131 CLASP2 PIEZO1 PECAM1 CEP85L BCL2L1 CAB39 JARID2 WDR70 GPHN ADAMTS3 SUMF2
TPCN1 AP2B1 AGO3 ADGRE5 GTF2H3 AFG2A DTNBP1 ODF2 ASNS WDR26 HSDL2 CRPPA MOB1B RPAP2 PI4KA FAM135A SH2B3 IMMP1L MBOAT2 SLC35D4 SPTBN2 GYPE EFTUD2 MUSK ANKRD50
METTL2A TRPS1 STON2 ORC3 ERI3 CD2AP UBE2I EXT2 TJP1 ENOSF1 ATRX KIFC3 UBE2H PDXDC1 RBM19 SDHA ST6GAL1 ZNF609 GPATCH8 CHD8 RFC3 ZFPM2 ATP5MJ ZFAND3 NAV1
CALN1 GDI2 AK2 HSPA4 RBBP4 UBE2V2 RELN STRN3 NF1 LCLAT1 STXBP3 ATP11A ABHD3 SMCHD1 PCDHB11 BCR NAPG POLR3E METTL16 TRPM7 ZCCHC7 ATP6V1A TNPO1 RBM26
